Organism: Homo sapiens
Source: Harmonizome dataset Tahoe Therapeutics Tahoe 100M Perturbation Atlas
Set type: drug perturbation
Association: gene-drug perturbation associations by differential expression of gene following drug perturbation
Measurement: gene expression by RNA-seq

Increased expression (100):
AKAP12 FN1 TANC2 MT2A FKBP5 HIPK2 TGM2 HMGA2 IRAK3 ZMYND8 RAD51B ANKRD28 NRCAM LOX STXBP5 GPC6 NRG1 SORBS2 DPYD AHNAK ZBTB16 TSC22D3 PID1 TMTC1 DIP2C
IMMP2L NAMPT MAGI2 DNER ELL2 PCNX1 TBC1D8 UGP2 TRIO MYO1E RUNX2 ACSL1 SH3RF3 CLMP ZEB2 ZC3H12C ZHX3 TLR2 FTH1 HIF1A ANGPTL4 ZFHX3 CA12 USP34 RAB27B
SLC44A1 NCOR2 ZFP36L1 ESYT2 IL18R1 PRELID2 NEBL MYOF OSMR SRRM2 ITGA10 PITPNC1 PTPN12 SLC7A2 ABLIM3 FLNB EGR1 HECTD1 TNFAIP3 ASPH YEATS2 HDAC4 MT1X NPAS2 MLPH
MAML2 LPP NPC1 DCN TPST1 LAMB1 PLIN2 MAP4K4 NNMT SOD2 THSD4 SRGAP1 AGAP1 LDLRAD3 PACSIN2 COPS8 BCL6 EGFR MBNL1 BABAM2 WDPCP SAMD4A CABIN1 CD109 RPGR

Decreased expression (100):
- CXCL8 (C-X-C motif chemokine ligand 8)
- HSPA5 (heat shock protein family A (Hsp70) member 5)
- VIM (vimentin)
- RICTOR (RPTOR independent companion of MTOR complex 2)
- HSP90B1 (heat shock protein 90 beta family member 1)
- GAPDH (glyceraldehyde-3-phosphate dehydrogenase)
- FTL (ferritin light chain)
- GRB10 (growth factor receptor bound protein 10)
- IGFBP3 (insulin like growth factor binding protein 3)
- STC1 (stanniocalcin 1)
- PDE4D (phosphodiesterase 4D)
- PTGS2 (prostaglandin-endoperoxide synthase 2)
- PTMA (prothymosin alpha)
- NHS (NHS actin remodeling regulator)
- SMAD3 (SMAD family member 3)
- IER3 (immediate early response 3)
- ERO1A (endoplasmic reticulum oxidoreductase 1 alpha)
- CD44 (CD44 molecule (IN blood group))
- HSP90AB1 (heat shock protein 90 alpha family class B member 1)
- BASP1 (brain abundant membrane attached signal protein 1)
- LMAN1 (lectin, mannose binding 1)
- FAM107B (family with sequence similarity 107 member B)
- COXFA4L3 (cytochrome c oxidase associated subunit FA4L3)
- CAMK1D (calcium/calmodulin dependent protein kinase ID)
- KDM2A (lysine demethylase 2A)
- GOLGA4 (golgin A4)
- GPRC5A (G protein-coupled receptor class C group 5 member A)
- PARD3 (par-3 family cell polarity regulator)
- RPLP1 (ribosomal protein lateral stalk subunit P1)
- WAC (WW domain containing adaptor with coiled-coil)
- SLC5A3 (solute carrier family 5 member 3)
- EIF1 (eukaryotic translation initiation factor 1)
- RIOK3 (RIO kinase 3)
- NAP1L1 (nucleosome assembly protein 1 like 1)
- EXT1 (exostosin glycosyltransferase 1)
- KDM3A (lysine demethylase 3A)
- MARCKS (myristoylated alanine rich protein kinase C substrate)
- USP3 (ubiquitin specific peptidase 3)
- WDR45B (WD repeat domain 45B)
- RBPJ (recombination signal binding protein for immunoglobulin kappa J region)
- SPAG9 (sperm associated antigen 9)
- ARIH1 (ariadne RBR E3 ubiquitin protein ligase 1)
- B2M (beta-2-microglobulin)
- DLG1 (discs large MAGUK scaffold protein 1)
- TFPI2 (tissue factor pathway inhibitor 2)
- ZFAND3 (zinc finger AN1-type containing 3)
- P4HB (prolyl 4-hydroxylase subunit beta)
- RAB1A (RAB1A, member RAS oncogene family)
- APBB2 (amyloid beta precursor protein binding family B member 2)
- VDAC1 (voltage dependent anion channel 1)
- ITGB1 (integrin subunit beta 1)
- TMSB4X (thymosin beta 4 X-linked)
- RAP1B (RAP1B, member of RAS oncogene family)
- NFAT5 (nuclear factor of activated T cells 5)
- UBA6 (ubiquitin like modifier activating enzyme 6)
- CNOT2 (CCR4-NOT transcription complex subunit 2)
- GNAS (GNAS complex locus)
- HSPD1 (heat shock protein family D (Hsp60) member 1)
- RPL35A (ribosomal protein L35a)
- NCOA7 (nuclear receptor coactivator 7)
- ABL2 (ABL proto-oncogene 2, non-receptor tyrosine kinase)
- TMEM263 (transmembrane protein 263)
- PDGFA (platelet derived growth factor subunit A)
- RPLP0 (ribosomal protein lateral stalk subunit P0)
- GFPT1 (glutamine--fructose-6-phosphate transaminase 1)
- PRRC2C (proline rich coiled-coil 2C)
- KTN1 (kinectin 1)
- ARID4B (AT-rich interaction domain 4B)
- SEMA3A (semaphorin 3A)
- RAI14 (retinoic acid induced 14)
- MRPS6 (mitochondrial ribosomal protein S6)
- TMTC2 (transmembrane O-mannosyltransferase targeting cadherins 2)
- TPT1 (tumor protein, translationally-controlled 1)
- HILPDA (hypoxia inducible lipid droplet associated)
- UGCG (UDP-glucose ceramide glucosyltransferase)
- MARCHF6 (membrane associated ring-CH-type finger 6)
- MYO10 (myosin X)
- CDH2 (cadherin 2)
- ITCH (itchy E3 ubiquitin protein ligase)
- NEDD4L (NEDD4 like E3 ubiquitin protein ligase)
- FNDC3B (fibronectin type III domain containing 3B)
- RNF145 (ring finger protein 145)
- DSCAM (DS cell adhesion molecule)
- BTG1 (BTG anti-proliferation factor 1)
- KIF5B (kinesin family member 5B)
- SLC38A1 (solute carrier family 38 member 1)
- ANXA2 (annexin A2)
- ZSWIM6 (zinc finger SWIM-type containing 6)
- CD55 (CD55 molecule (Cromer blood group))
- HELZ (helicase with zinc finger)
- RPS19 (ribosomal protein S19)
- DNAJC1 (DnaJ heat shock protein family (Hsp40) member C1)
- COG5 (component of oligomeric golgi complex 5)
- RABGEF1 (RAB guanine nucleotide exchange factor 1)
- HMGA1 (high mobility group AT-hook 1)
- RPS6KA3 (ribosomal protein S6 kinase A3)
- HDAC9 (histone deacetylase 9)
- EDIL3 (EGF like and discoidin domains 3)
- RPS21 (ribosomal protein S21)
- RPL27A (ribosomal protein L27a)

Gene set: Budesonide_NCI-H1792
Budesonide perturbation in NCI-H1792 cell line (Tahoe Therapeutics)
